# SH3GL2

Organism: Homo sapiens
Source: Harmonizome dataset LINCS L1000 CMAP CRISPR Knockout Consensus Signatures
Set type: gene perturbation
Association: gene-gene associations by differential expression of gene A following perturbation of gene B
Measurement: gene expression by L1000 assay

SH3-domain GRB2-like 2.  (NCBI Entrez Gene Database, 6456)

Increased expression (250):
PTK2, TSPAN8, CEACAM5, LGALS3BP, CXCL14, SORD, ZDHHC6, ARHGEF12, OAS1, GAS1, ACSL5, RTN2, IFIT3, OAS3, GRIA2, LGALS13, IRS2, TNFSF10, C1R, ANOS1, LOXL2, ATP10B, DNAJA3, NPTX2, DPYSL3,
MX1, TCN1, TCIM, PDLIM3, HSD17B6, AZGP1, EEF1A2, S100P, LXN, LRP4, GPX2, ADGRG2, MYBPC1, CLIC5, TFF1, NID1, CNTN1, SERPINA1, MSLN, PLA2G2A, FILIP1L, PDLIM5, TENT5A, TMEM158, PLAT,
HEATR1, BAG3, DCN, GRK5, BST2, SORBS1, VIPR1, GBP1, AQP3, USP7, TGFB1I1, NFE2L3, OASL, FXYD3, TRIM14, ETS2, XAF1, DCHS1, IFIT1, MX2, PRDX2, DES, IFI44, PODXL, SDC1,
ABLIM1, IFI44L, C7, PTCH1, MKNK2, HSPB8, IGF1, TMSB15A, KLHL41, TBX3, MTUS1, C1S, ALOX5, TBC1D4, EMP2, RSAD2, NEFH, C3, MB, PDZD2, CYP2B6, DUOX2, TNNC1, NELL2, PCSK6,
BIN1, OPHN1, CST1, SP110, FOXO1, CASP10, GPRASP1, COL10A1, TNNI2, SCD, ABCA8, RET, ACTA1, DDX60, GABRE, PBX1, ITPR3, HOPX, ADGRF5, ATP2A2, RPS4Y1, HERC6, LUM, FASN, GLCE,
STAT6, GPA33, PLN, CD320, AGR2, TFF3, CBFB, MYO1C, EDNRA, KANK1, SLCO4A1, LGR5, PCSK1, SIK1, CDC42EP4, LMO2, NR2F1, TIMP1, ZBTB20, FRZB, FXYD6, DACH1, SRSF5, LHFPL6, ASPN,
GDF15, PDE4A, ATP1A1, CDC42SE1, LIMCH1, ATP1A2, TRIM22, RHOBTB3, BEX3, SCUBE2, MYL1, SCD5, OLFML3, NNMT, PTPRZ1, ISG20, IL20RA, PLS3, NPY1R, GPX1, HERC5, IKBKE, MEOX2, NOX1, PPARG,
CEACAM1, CFI, CAVIN1, GIMAP4, SAMD4A, PLIN2, PCMTD2, PGAP1, SLCO1B3, EPHB2, ADH1B, UBE2S, STON1, KRT20, IFI16, WEE1, TTN, SYBU, LY6E, MBOAT7, FERMT1, LRIG1, ARAP3, FOXF1, ECM2,
MOCOS, ID1, CSRP3, OSBPL10, IFIT5, SEPTIN10, CTSE, AXL, LYZ, FSTL1, GATA6, WWP1, LCP1, MYL2, UNC13B, SLC43A3, SMPX, BTG2, TGFBI, CALD1, RARRES2, ECM1, PDZK1IP1, MARCKSL1, SLC44A4,
RPS6KA1, CKM, NR2F2, BMP2, CRABP1, NES, GOLGA8H, HLA-G, CCN2, ISG15, PSMB8, TNNC2, NEBL, HNRNPA1, OAS2, NUP85, AGTR1, AGT, TNNI1, SRPX2, PLAUR, SERPING1, PLSCR3, IFIT2, SUCLG2

Decreased expression (248):
GAPDH, POLG2, SYNGR3, DSP, AMDHD2, GLOD4, EMX2, SERPINB2, EFHD1, UCHL1, STC2, PEG10, KYNU, GOLT1B, KRT7, KRT14, PLCB1, CCN3, MAL, S100A7, KRT19, CD9, IPO13, AKR1C2, DEFB1,
ADAMTS1, MAGEA3, KRT5, TPD52L1, VTCN1, FXYD2, FOXG1, SST, PRPF4, ANO10, S100A9, ERBB4, RBM47, SLC3A1, AREG, MAPK1, KLHL24, MLF1, VCAM1, ITCH, EREG, TFPI2, RIT1, PFKP, GPR137B,
LGALS2, ACOT7, SLCO4C1, AKR1C1, RAB38, SELENOP, AKR1C3, CLDN7, TFEC, IGLL1, TFDP2, CTSZ, CCR7, KRAS, SCN3A, CSTA, FGB, WSB1, MGAM, ANPEP, CCL13, IRF4, PENK, UBE2W, HSPA2,
SPTSSA, BPGM, OAT, SYNE3, LDOC1, SPINT2, RAP1GAP2, SLC15A2, ATP6V1C1, DDIT3, TEX30, H1-2, FTH1, TFRC, GARS1, NCBP2, SPINK2, SELENOT, NEAT1, RNF19A, TPTE, FOXD1, PDP1, SMURF2, REEP5,
TACSTD2, LTF, IGSF3, FOXC1, RHCG, CD59, CDC42, H2BC5, PICALM, CCNG2, TOX, TKTL1, KRT6A, MYB, APOBEC3B, CCNB1IP1, XIC, YME1L1, C21orf91, HLTF, NDUFV1, CRYL1, AHR, MYCN, TNIP1,
FUCA1, ARMCX6, NFE2, GLUL, VAMP2, SYCP2, GALNT3, DEPTOR, SLC50A1, SNX11, RAD23B, EIF5, NMD3, GULP1, SMG7, RUBCN, HDAC9, GRB14, CDH16, HOXC10, CTSV, TRAM1, CXCL12, DENND1B, ADK,
CHIC2, CNOT4, PHACTR1, SH2D1A, MYO5A, RRAS2, PIK3R1, CORO1C, VCX2, ALDH8A1, MED28, DMXL2, PCP4, GLDC, ATP2B4, ENO1, TRMT112, CEBPG, CST6, LGALS3, KCTD12, S100A8, SEPHS2, PITX3, DNTT,
ARHGAP26, MNAT1, EHHADH, STK3, CCDC88A, YWHAH, CARMIL1, TMPRSS4, USP25, IRF5, HAL, GAS6, PERP, CD84, CD2AP, EPHX1, SERPINI1, PDGFC, ANKRD12, KPNA4, THBS2, G6PD, SGCE, PRKCH, DNAJC6,
ODC1, RORA, H2AC6, GPR88, S100A14, TM4SF20, MAGEA12, PROM1, SNX3, XCL1, NBPF10, APBB1IP, SRP54, CCL18, FCER2, H2AC8, VNN1, DNAJC15, MAN1A1, CD200, TMEM267, WDR91, KDELR3, ARL6IP5, UBE2E3,
TBL1XR1, PPP1R14B, MARCHF6, HMBOX1, RNF141, RRAGC, CA12, CHEK2, MTCH2, BANF1, CRIPT, PDCD10, CYP1B1, TMEM223, RER1, FAU, SI, SLC14A1, COG5, AKR7A2, ZNF544, HDAC2, CREB1

Link: https://ncbi.nlm.nih.gov/gene/6456
